CPC004 HCC515 6H-flutamide-10.0
Homo sapiens, Enrichr library LINCS L1000 Chem Pert

Set type: genes differentially expressed after treatment with a drug or compound
Resource: https://clue.io/

Up-regulated or higher (68):
AAMDC, ABCB6, ABCB9, ABCD3, ACTL7A, ADGRG1, AHCYL2, AKR7A2, ANK1, AP3S2, APOC4, APOOL, ARFIP1, ARHGAP12, ARID5B, ASGR2, ATF4, ATP5PF, BCAP29, BTBD2, CACNG5, CD44, CLCNKB, COPS7B, COPS8,
COPZ2, CXCR5, CYP1A2, CYP2E1, DICER1, DKFZP434A062, DRD3, EDA, ETF1, GABRR2, GNG5, IDS, INTS9, ITGB4, KIF17, LAP3, LGI1, MAP2K2, MAP7D1, MEIS3P1, MTMR7, NBR1, NCR3, NFIB, NPAS2,
NPM1, NPM3, NRG1, PCM1, PTPRC, SMNDC1, SMYD3, TAF4, TBC1D1, TGM2, TIPARP, TRIM13, ZNF10, ZNF329, ZSCAN18, ZSCAN2, ZSCAN5A, ZSWIM1

Down-regulated or lower (32):
- ACSBG1 (acyl-CoA synthetase bubblegum family member 1)
- AHSA1 (activator of HSP90 ATPase activity 1)
- AKR1B1 (aldo-keto reductase family 1 member B)
- APEH (acylaminoacyl-peptide hydrolase)
- ARID4B (AT-rich interaction domain 4B)
- ASMTL (acetylserotonin O-methyltransferase like)
- ATP5MG (ATP synthase membrane subunit g)
- ATXN7L1 (ataxin 7 like 1)
- BTN2A2 (butyrophilin subfamily 2 member A2)
- CARMIL1 (capping protein regulator and myosin 1 linker 1)
- CENPI (centromere protein I)
- CLN3 (CLN3 lysosomal/endosomal transmembrane protein, battenin)
- CNPPD1 (cyclin Pas1/PHO80 domain containing 1)
- CUL4A (cullin 4A)
- DIMT1 (DIM1 rRNA methyltransferase and ribosome maturation factor)
- DNAH9 (dynein axonemal heavy chain 9)
- DOCK6 (dedicator of cytokinesis 6)
- DUSP10 (dual specificity phosphatase 10)
- ESR1 (estrogen receptor 1)
- GCAT (glycine C-acetyltransferase)
- HADH (hydroxyacyl-CoA dehydrogenase)
- HNRNPAB (heterogeneous nuclear ribonucleoprotein A/B)
- IGF1R (insulin like growth factor 1 receptor)
- NOP14-AS1 (NOP14 antisense RNA 1)
- NUS1P3 (NUS1 pseudogene 3)
- RECK (reversion inducing cysteine rich protein with kazal motifs)
- SESN1 (sestrin 1)
- SNHG20 (small nucleolar RNA host gene 20)
- SOX4 (SRY-box transcription factor 4)
- SPR (sepiapterin reductase)
- SYK (spleen associated tyrosine kinase)
- TFAP2A (transcription factor AP-2 alpha)
